Organism: Homo sapiens
Source: Enrichr library LINCS L1000 Chem Pert
Set type: genes differentially expressed after treatment with a drug or compound
Resource: https://clue.io/

Up-regulated or higher (58):
- ACTL8 (actin like 8)
- ADAMTS7 (ADAM metallopeptidase with thrombospondin type 1 motif 7)
- ADH5 (alcohol dehydrogenase 5 (class III), chi polypeptide)
- ADRA2A (adrenoceptor alpha 2A)
- AK2 (adenylate kinase 2)
- AKR1B1 (aldo-keto reductase family 1 member B)
- ANGPTL2 (angiopoietin like 2)
- APBA1 (amyloid beta precursor protein binding family A member 1)
- AQP1 (aquaporin 1 (Colton blood group))
- ARIH1 (ariadne RBR E3 ubiquitin protein ligase 1)
- ARL6IP1 (ARL6 interacting reticulophagy regulator 1)
- ASMTL (acetylserotonin O-methyltransferase like)
- ATP5F1D (ATP synthase F1 subunit delta)
- BAHCC1 (BAH domain and coiled-coil containing 1)
- BCLAF1 (BCL2 associated transcription factor 1)
- BMP10 (bone morphogenetic protein 10)
- C1orf35 (chromosome 1 open reading frame 35)
- C1QA (complement C1q A chain)
- C5 (complement C5)
- CACNG4 (calcium voltage-gated channel auxiliary subunit gamma 4)
- CACNG5 (calcium voltage-gated channel auxiliary subunit gamma 5)
- CALU (calumenin)
- CAPN10 (calpain 10)
- CARMIL1 (capping protein regulator and myosin 1 linker 1)
- CCL25 (C-C motif chemokine ligand 25)
- CEP72 (centrosomal protein 72)
- CHD8 (chromodomain helicase DNA binding protein 8)
- CPN2 (carboxypeptidase N subunit 2)
- CRTC3 (CREB regulated transcription coactivator 3)
- EIF4EBP1 (eukaryotic translation initiation factor 4E binding protein 1)
- EPOR (erythropoietin receptor)
- EPS8L1 (EPS8 signaling adaptor L1)
- FAM234B (family with sequence similarity 234 member B)
- FOXF1 (forkhead box F1)
- GPATCH1 (G-patch domain containing 1)
- GTF2E2 (general transcription factor IIE subunit 2)
- HOXA1 (homeobox A1)
- HUS1 (HUS1 checkpoint clamp component)
- IL16 (interleukin 16)
- INHBE (inhibin subunit beta E)
- ITCH (itchy E3 ubiquitin protein ligase)
- JPT2 (Jupiter microtubule associated homolog 2)
- KDM4B (lysine demethylase 4B)
- KIF5C (kinesin family member 5C)
- LAP3 (leucine aminopeptidase 3)
- NOSIP (nitric oxide synthase interacting protein)
- PAX8 (paired box 8)
- PLCE1 (phospholipase C epsilon 1)
- SH3BP5 (SH3 domain binding protein 5)
- SLC5A6 (solute carrier family 5 member 6)
- SMNDC1 (survival motor neuron domain containing 1)
- SORBS3 (sorbin and SH3 domain containing 3)
- STUM (stum, mechanosensory transduction mediator homolog)
- TLCD3A (TLC domain containing 3A)
- UTP14A (UTP14A small subunit processome component)
- WASHC3 (WASH complex subunit 3)
- WFDC8 (WAP four-disulfide core domain 8)
- WSB1 (WD repeat and SOCS box containing 1)

Down-regulated or lower (26):
- MAPKBP1 (mitogen-activated protein kinase binding protein 1)
- MAP1LC3B (microtubule associated protein 1 light chain 3 beta)
- COMMD4 (COMM domain containing 4)
- AXIN1 (axin 1)
- DR1 (down-regulator of transcription 1)
- GPAA1 (glycosylphosphatidylinositol anchor attachment 1)
- ACKR2 (atypical chemokine receptor 2)
- GATA3 (GATA binding protein 3)
- BABAM2 (BRISC and BRCA1 A complex member 2)
- PFKL (phosphofructokinase, liver type)
- CD81 (CD81 molecule)
- BRCA2 (BRCA2 DNA repair associated)
- IPPK (inositol-pentakisphosphate 2-kinase)
- ECPAS (Ecm29 proteasome adaptor and scaffold)
- ARTN (artemin)
- DOCK6 (dedicator of cytokinesis 6)
- CACNB2 (calcium voltage-gated channel auxiliary subunit beta 2)
- KIAA0319L (KIAA0319 like)
- DDX19A (DEAD-box helicase 19A)
- CCL22 (C-C motif chemokine ligand 22)
- ABR (ABR activator of RhoGEF and GTPase)
- GNAS (GNAS complex locus)
- NHLRC2 (NHL repeat containing 2)
- BCAT2 (branched chain amino acid transaminase 2)
- AKR1C1 (aldo-keto reductase family 1 member C1)
- INPP4B (inositol polyphosphate-4-phosphatase type II B)

Gene set: CPC018 HEPG2 6H-imd 0354-10.0
